Acenaphthoquinone
Homo sapiens, Harmonizome dataset DeepCoverMOA Drug Mechanisms of Action

Link: https://pubchem.ncbi.nlm.nih.gov/compound/6724
Set type: drug perturbation
Association: gene-small molecule associations by differential expression of gene following small molecule perturbation
Measurement: protein expression by mass spectrometry

High expression (98):
HAS3 TP53 CDKN1A ALDH1A1 AZGP1 MISO1 SLC16A6 GDF15 OTUB2 CYP4F22 ALDH1A3 ASB8 ETS1 ANKRD20A4P FAM110A HBA1 SESN1 PRAG1 PKHD1L1 ISYNA1 TFPI EREG CYBC1 ZBED2 LOXL2
ANKRD39 GDA TXNDC16 NR3C1 KCTD12 TNFSF9 DXO RNF181 ADAMTS7 MMACHC ZNF652 TMEM40 ZNF174 TNK2 DGKE AUNIP ATXN1 FTL SMAD3 STC2 MT2A ZNF169 ALG12 HECW2 ATG12
RAB40C LIMA1 NQO1 ROBO3 NDEL1 TCP11L1 SNCA EMP3 CD320 LYST ZNRF2 FOSL1 RPUSD1 AGO2 KCTD21 MT1L DIABLO FRMPD1 PKHD1 GALNT5 GLCCI1 EEF1AKMT1 OGFOD2 ELOVL1 PRKX
ABLIM3 GPATCH11 LTBP3 SELENOW PLA2G12A TMEM94 H2AC18 TMEM200A SNRPF PPP1R13B PRPF38A CYCS BAK1 PDGFC RNASET2 NRXN3 CAMK1 AP1S2 SEMA7A CBY1 EPB41L1 FIS1 EMC8

Low expression (100):
MAGEA6 DIPK1B CROCC2 AHR CHST12 SMARCD3 CCPG1 ZNF28 CD82 PRAME SEMA6B VPS54 ALDOA NR1H2 HECA XBP1 ARMCX5 HTT IFI30 ARL4C ENKD1 SDR16C5 CDON ITM2C FGFR1OP2
STOML1 GALNT13 RBM23 MEF2A KMT2B CTDSP1 ZNF627 PROSER1 NHSL1 CILP2 YPEL5 ODF2L MANEA KLC1 SUPT3H RETREG2 MATR3 PPHLN1 H1-6 FKBP1A MOCS1 HTD2 ID1 BMP4 HDIP1
INSR ARSK SOX13 KLF10 SOX4 MT-ATP6 OBSL1 RHBDD1 IFT70A ZNF165 ORMDL1 POLR1H RGPD2 SNTA1 SELENOI ARNT2 GRTP1 TTC17 SURF2 TRIM8 MANEAL TTC39A RIN3 METTL9 ICOSLG
UNC13D RAD9A MFSD8 C5orf34 CTSB PIP4P2 CADM4 MGA F10 ARL4A GKAP1 TCEAL8 TSLIG1 PTBP1 FBXL20 MSLN ANGEL1 CEP85L GRB7 TIMM23B CYP51A1 AREL1 NAGS BBS9 SLC39A8
